Set: CPC006 PL21 6H-quinacrine dihydrochloride dihydrate-10.0
Species: Homo sapiens
Database: Enrichr library LINCS L1000 Chem Pert
Set type: genes differentially expressed after treatment with a drug or compound
Resource: https://clue.io/

Up-regulated or higher (105):
ARHGAP19 DNTTIP2 APIP ESR1 NPAS1 AKR1A1 DAP CEP85 ATP6V0E1 NPR1 CTC1 ASGR1 ABR GNL3L DKK3 NR0B2 NR2E1 CFHR4 ITGB4 FMO2 AKIRIN2-AS1 DHRS12 KDM3A ARHGAP22 AOX1
HIGD1B CPN2 PLEKHH3 CD44 ARHGAP35 MVB12B ETV2 IQGAP1 CLDN15 NUP93 DENR IL17RC MTCL1 C1orf35 ITCH HADHA CHEK1 CERS4 DSP CA4 DNAJB5 GYS1 CCDC6 ETNK1 ADAP1
CHRNG PAGR1 ANKRA2 ANO3 PRKAR1A DNAH3 BET1 CDC14B AURKA COPS8 DCAF7 GNAT1 PSMC6 CEP135 EIF4B BRAP ABL1 CCNL2 NR2C2 ANXA2P1 GAPDH ANXA2P2 BABAM2 CYP51A1 BHMT2
FBXO9 HDAC6 LINC00472 FBXL6 ARL3 LAMA2 CLCN7 MRPL24 QPCT MARS1 TUBB6 CCKBR C5AR1 CGREF1 FAM131B ELK4 AAK1 DMAC2 STX1A CAPN9 NFX1 IMPDH1 PCK2 ATP2B1 ARG2
COPS7B CACNG5 APOO CD8B ARHGAP33

Down-regulated or lower (59):
ABHD2 ACTL7A ADCY2 ADRB3 ALDH3A2 APEH ASS1 C19orf53 C2 CALM1 CCL11 CCR9 CEP164 CES1 CETN3 CPE CTAG2 CTTN DAG1 DDB1 DNMT1 DPF2 DPY19L2P2 EDA EFNA4
ELAVL1 ELF4 EPS8L1 EXOC1 EXTL1 FAM50A FEN1 FLAD1 GABRR2 GART GP2 GRK6 HAUS6 HNRNPH2 HPRT1 HTR5A IMPG1 JUN KCNA2 NPEPL1 NRAS PDGFRL PKLR PPP1R14B PPP1R17
PRPF4 RADX RAI14 REEP4 RPP38 RREB1 SMNDC1 SNCA ZMYM2
